Organism: Rattus norvegicus
Source: Enrichr library DrugMatrix
Set type: genes differentially expressed in rat or human cells and tissues after a compound
Resource: https://ntp.niehs.nih.gov/drugmatrix/

Up-regulated or higher (330):
Aadat Abhd14a Abhd14b Acaa2 Acadvl Acox1 Acsl3 Adi1 Aifm1 Ak3 Ak4 Akr1b15 Akr7a3 Aldh3a2 Aldh6a1 Anapc2 Anp32a Anp32e Apcs Apoo Araf Arf4 Arid2 Arl2bp Arl8b
Armc10 Atad1 Atp1b1 Atp1b3 Atp5f1c Atp5f1d Atp5mc2 Atp5pb Atp5po Atp6ap2 Atp6v1a Atp6v1c1 Bckdk Bkgd Bmp4 Bpnt1 Bri3 Bsg Btbd1 Btbd2 Bzw1 C13h1orf115 C17h6orf62-ps1 C1qbp Calm3
Canx Cavin3 Ccdc47 Ccl6 Ccni Cd53 Cd63 Cd74 Cdipt Cdo1 Chmp5 Cib1 Cisd1 Cisd3 Cln6 Clp1 Clpx Cmpk1 Cndp1 Cnpy3 Coa5 Copb2 Coprs Cpq Cpt1a
Crtap Cryz Ctbp1 Ctdsp1 Ctsc Ctsd Cul3 Cux1-ps1 Cxcl12 Cyb5a Cyp26b1 Cyp2e1 Cyp4a8 Ddc Ddx27 Degs1 Dhrs1 Dhtkd1 Dio1 Dmac1 Dpp4 Dusp7 Echs1 Eci3 Egln1
Eif4g2 Eif5 Emc3 Epcam Ephx1 Ethe1 Ezr Fcf1 Fhl1 Fmo1 Folh1 Folr1 Gal Gatm Gclc Gclm Gdi2 Ggh Gipc2 Gldc Glul Glyatl2 Grn Gsta2 Gstm1 Gsta3
Gstp1 Gstt3 Haao Hacl1 Hadh Hadhb Hao2 Hdac6 Hibadh Hmgn1 Hmgn3 Hnmt Hnrnpa1 Hprt1 Hsbp1 Hspb6 Id3 Idh3g Igfbp3 Igsf11 Il33 Ip6k1 Itm2c Ivd Kansl2
Kat2b Kcna2 Kdelr1 Kgd4 Kiaa1191 Klk1b3 Pnp Lamp1 Lamtor1 LOC103690178 LOC120102456 Lrpap1 Lypla2 Lyplal1 Macrod1 Maf1 Map2k1 Map4k3 Marchf6 Mat2b Mbd3 Mbtps1 Mdh1 Med25 Mgp
Mgst1 Micos10 Mif Minpp1 Mpc1 Mrfap1 Mrpl32 Mrps12 Msrb1 Mtch2 Nat8f3 Ndufa3 Ndufaf8 Ndufb10 Ndufb11 Ndufs7 Nedd4 Nipsnap1 Nit1 Nme3 Npm1 Nr0b2 Nr1h4 Nus1 Odc1
Oxa1l P4hb Pabir1 Pcbp1 Pccb Pck1 Pdcd7 Pdk2 Pecr Pgam1 Pgk1 Pgrmc1 Plau Plekha1 Plekhb2 Plpbp Pmpca Pnpla2 Podxl Polr2c Ppp1cc Ppp1r1b Ppp2ca Ppp2cb Ppp2r1b
Prdx1 Prkd3 Prph Prr14l Prss8 Psma1 Psmc4 Psmd11 Ptgds Ptpa Ptpro Pttg1ip Pxmp4 Pyroxd2 Rab11b Rab29 Rbpms2 Rere Retsat RGD1564906 Rhoa Rhot1 Rmnd5a Rnf10 Rnf181
Rnf5 Rnpep Rpl6 Rps3a Rps8 Rraga RT1-Da Rtl8a Rufy1 Scnm1 Scoc Sdcbp Sdhb Sec11a Selenop Septin4 Serp1 Sert1 Sf3b2 Slc19a1 Slc22a1 Slc22a12 Slc22a18 Slc22a2 Slc22a5
Slc25a10 Slc25a3 Slc25a4 Slc27a2 Slc37a4 Slc38a3 Slc3a1 Slc6a18 Slc6a8 Slc7a7 Slc7a9 Slco1a1 Slco1a8 Smagp Snw1 Snx3 Sostdc1 Srsf5 Stard7 Stmp1 Stx7 Suclg1 Sult1c2a Dst Sumo3
Sypl1 Taldo1 Tcp1 Thada Timm17a Timm23 Tmbim6 Tmed2 Tmem147 Tmem50a Tmlhe Tomm22 Tpt1 Tspan3 Tst Ttyh3 Ube2b Ube2f Ube2z Ubqln1 UGT1A6 Unc5a Upb1 Uso1 Usp8
Vdac2 Vkorc1 Wbp2 Ybx3

Down-regulated or lower (270):
Cops6, Naxd, Psmc2, Cops4, Faap24, Anpep, Cpeb4, Gpx3, Sertad2, Nme2, Dcxr, Tagln2, Ctsl, Clk4, Park7, Rab17, Mrpl52, Ndufb5, Hspe1, Tacr1, Rbbp7, Ldhal1, Vmp1, Rpl39, Ran,
Plac8, Trak1, Akr1b1, Tyrobp, Sdhd, Ifrd1, Ccnl1, Slc25a30, Stt3b, Dcn, Rps11, Zfp36l2, Rin2, Psma5, Txndc15, Btf3, Akt1, Churc1, Trim35, Rnaset2, Enpep, S100a4, Fxyd2, Xylb, Crem,
Selenof, Tnfrsf12a, Cops9, Timm10, Hdip1, Atp2b1, Dusp11, Acy1, Pfdn5, Plat, Tes, Calml4, Anxa1, Fth1, Niban2, Mrps23, Palm2akap2, Tuba1b, Rpl32, Klf6, LOC690109, Hmox1, Alb, Atf3, Bola1,
Slc20a1, Cmbl, Pdia3, Hspa8, Dot1l, Hmgb1, Cdkn1c, Dnpep, Pacc1, Ciapin1, Dnajc15, Igfbp5, Prp2, Defb1, Mrpl27, Ccn2, H1f0, Dpp7, Rpl35a, Tmem223, Ndufs2, Rpl23, Tagln, Chchd3, Crb3,
Mtmr11, Hp, Ankrd13c, Hrg, Tfrc, Nedd8, Etnk1, Inhbe, Inmt, Pnrc1, Cdk1, Bnip3l, Son, Sod2, Fgf9, Zfand6, Dyrk2, Spp2, Per1, Zfp36, Diaph1, Ccnt2, Tob2, St3gal6, Btg2,
G6pc1, Dlc1, Vps51, Map3k12, Nrep, Kank1, Fam20c, Pdcd2, Myh9, Tbc1d10a, Rbm39, Hspa5, Fos, Fahd2a, Pdgfa, Msmo1, Uqcrh, Urod, RGD1565157, Washc3, Cryab, Nap1l4, Tmem134, Stmn1, Rps19,
Rbis, Sult1e1, Gpm6a, Cebpd, Selenoh, Stat3, Srxn1, Mrps33, Jmjd1c, Herpud1, Glod5, Adora3, C5h1orf210, Junb, Popdc2, Fbxw5, C18h18orf32, Nfib, Trpm7, Ybx1, Apoe, Psmb4, Fabp1, Mmp2, Rps20,
Acsm2, Psmb7, Rsrc2, Wbp1l, Plec, Tmem51, Rps17, Camk2n1, Ibsp, Acaa1b, Ltap1, Klf4, Ndufs6, Txnip, Akap12, Cfl1, Tsen34, Fyttd1, Scn4a, Prodh2, Spp1, Fat1, Psph, Krt7, Atp5mc1,
Gadd45a, Pitrm1, Pklr, S100a13, Rpsa, Cope, Nfe2l2, Adamts1, Jun, Cox7b, Bckdhb, B3galnt1, Rida, Gc, Irf2bpl, Nedd4l, Tff3, Ndrg1, Depp1, Mxd4, Bex3, Eif4e, Atp5mc3, Ndufv2, Tgoln2,
Tsc22d1, Ncbp1, Use1, Eef2, Wsb2, Rbp1, Rps6, Banf1, Ndufb7, Comt, Mrpl28, Tpm2, Lyz2, Sars1, Pts, Psmb3, Atp5mf, Serpina3c, Tmem252, Tns1, Ndufb8, Cbs, Rpl10, S100a16, Eif5b-ps1,
Zfp36l1, Nptxr, Secisbp2l, Trio, Sptbn1, Acss2, Hnrnpm, Apoc1, Tnfsf12, Tsku, Gnai3, Tbca, Ifngr1, Fgl2, Flna, Kdm5b, Abcc4, Txn1, Dusp3, Taf13

Gene list: Sodium Selenite-2 mg/kg in Water-Rat-Kidney-3d
